CPC014 PC3 24H-t5212475-10.0
Homo sapiens, Enrichr library LINCS L1000 Chem Pert

Set type: genes differentially expressed after treatment with a drug or compound
Resource: https://clue.io/

Up-regulated or higher (53):
- AASS (aminoadipate-semialdehyde synthase)
- ACAA2 (acetyl-CoA acyltransferase 2)
- ADH5 (alcohol dehydrogenase 5 (class III), chi polypeptide)
- AKT1 (AKT serine/threonine kinase 1)
- AMOT (angiomotin)
- APBA1 (amyloid beta precursor protein binding family A member 1)
- APOE (apolipoprotein E)
- ARHGAP19 (Rho GTPase activating protein 19)
- ASAP2 (ArfGAP with SH3 domain, ankyrin repeat and PH domain 2)
- ATP6V0A1 (ATPase H+ transporting V0 subunit a1)
- ATP6V1E1 (ATPase H+ transporting V1 subunit E1)
- ATXN2L (ataxin 2 like)
- BMP10 (bone morphogenetic protein 10)
- CACNA2D2 (calcium voltage-gated channel auxiliary subunit alpha2delta 2)
- CCNB1 (cyclin B1)
- CCND2 (cyclin D2)
- CDKN2D (cyclin dependent kinase inhibitor 2D)
- CEP76 (centrosomal protein 76)
- CFAP68 (cilia and flagella associated protein 68)
- CLCNKB (chloride voltage-gated channel Kb)
- CLDN15 (claudin 15)
- CNTNAP2 (contactin associated protein 2)
- CPD (carboxypeptidase D)
- DCAF11 (DDB1 and CUL4 associated factor 11)
- DDX4 (DEAD-box helicase 4)
- DMWD (DM1 locus, WD repeat containing)
- DUSP22 (dual specificity phosphatase 22)
- EDEM3 (ER degradation enhancing alpha-mannosidase like protein 3)
- EIF3A (eukaryotic translation initiation factor 3 subunit A)
- ERG (ETS transcription factor ERG)
- GAPDH (glyceraldehyde-3-phosphate dehydrogenase)
- H2BC8 (H2B clustered histone 8)
- HSPG2 (heparan sulfate proteoglycan 2)
- ITGA2B (integrin subunit alpha 2b)
- KDM4A (lysine demethylase 4A)
- LOC220594
- LOXL2 (lysyl oxidase like 2)
- NEU2 (neuraminidase 2)
- NOSIP (nitric oxide synthase interacting protein)
- NOTCH2 (notch receptor 2)
- PAX8 (paired box 8)
- PKP3 (plakophilin 3)
- PNMA2 (PNMA family member 2)
- PTK2B (protein tyrosine kinase 2 beta)
- PWP1 (PWP1 homolog, endonuclein)
- RAB2A (RAB2A, member RAS oncogene family)
- SMC1A (structural maintenance of chromosomes 1A)
- TAF1A (TATA-box binding protein associated factor, RNA polymerase I subunit A)
- TBC1D1 (TBC1 domain family member 1)
- UBAP2L (ubiquitin associated protein 2 like)
- WASHC3 (WASH complex subunit 3)
- XK (X-linked Kx blood group antigen, Kell and VPS13A binding protein)
- ZNF148 (zinc finger protein 148)

Down-regulated or lower (16):
CDC23, TLE1, KIFBP, LSR, MYL9, ADGRB3, C2CD2, CPNE6, CIAO3, CACNB1, DHRS2, LBR, EPRS1, DUSP3, BTC, CAPN3
